Organism: Homo sapiens
Source: Harmonizome dataset Carcinogenome Chemical Perturbation Carcinogenicity Signatures
Set type: small molecule perturbation
Association: gene-small molecule perturbation associations by differential expression of gene following small molecule perturbation
Measurement: gene expression by L1000 assay

Increased expression (1000):
CDPF1 FOSL1 HSPA1A HERPUD1 UBE2L6 ABHD4 CNPY3 ZFP36 H2BC12 BZW2 TIPARP HMOX1 BAG3 GADD45B LCN2 FUT1 PMM2 TXNRD1 HSPA1B ANKRD10 SHB PPP1R13B TENT4A NOTCH1 PMAIP1
CHMP6 CEBPD DNAJB1 NR1H2 FOXO3 PIK3CA H2BC21 HAT1 SLC27A3 HSPA6 TRIB1 TRAPPC6A ARL4C GADD45A PLA2G4A TSC22D3 FRS2 PTK2 KLHL21 DDIT4 RNMT MOK ATP11B ETS1 GFOD1
EDN1 PRKX STK10 CIAO3 SOCS2 SNX7 HERC6 IFNAR1 BUB1B TERF2IP LYN DYRK3 BAMBI CAPN1 RAB11FIP1 YPEL5 SMIM40 NGRN SFTPB ARC HSPB1 FBXL12 UBQLN2 IL1B ALAS1
ZNF589 WASHC5 FAIM MEST ATF3 RBM8A MAMLD1 TP53BP2 HINFP GPR176 TSPYL2 CNGA1 PRKAG2 VPS28 MYO16 ADGRG1 TXNL4B CBR3 NME8 PTGS2 RAI14 ID2 EGR1 APOBR KCNA1
MMAB TIMP2 RGS16 PLP2 KIF26B RELB STIMATE CTSD CCL2 H2BC4 SNAI1 ZNF34 TP73 ITFG1 ZNF362 CACNA1E ANKRD12 FZD1 TRIB3 CDK5R1 BCAS2 PPP1R15A TMEM143 DGKB SH3BP5
HSPH1 CRYZL1 DHDDS USPL1 GFPT1 H2BC9 COLEC10 MYL9 CAB39L DNAJB2 MMP2 NFKBIE CABP2 CEP41 WRNIP1 TCEA2 TBPL1 CACNA1F ICAM5 OPRD1 SOX2 COL19A1 SCN8A MCOLN1 RNF103-CHMP3
LOC128125814 NXPH3 MAFF CAMSAP2 CA4 RBFOX2 FOXC2 PTPN1 PTCD2 PLA2G2F TDP2 P2RY4 ZNF215 PDE1B GRIN2A DNMT3A PTPRF IER5 RIPK1 FAABTP PRR15L DNM1 AIFM2 MAPK12 TUFT1
PTK2B RASA2 RIPK4 JUN KRT12 AIPL1 ZNF154 GNAT2 TESK1 HROB AKAP5 HOXA2 CYB561 GNAT1 TERT PTPRK KDM7A CPSF4 KCNIP2 CLDN14 MSRA SLC6A9 LRP12 THSD4 H1-5
MKRN3 KCNAB1 FEZF2 CAMKV TBCEL RBM41 TAS2R3 ANKMY2 TACR3 CRX LOC102725023 NTRK1 CCL1 MAGIX NXN STX5 MN1 TEF DFFA RAB43 AXL TREM2 PRKCE KRT32 NALF1
MOCS1 BARX1 LOC124900193 ETV3 RHEX MC3R KIRREL1 TFAP2A ALKBH1 NDEL1 FGFR2 TAF4B KCNS3 FRMPD4 AMELY ATG12 NNAT ZIC3 MARK1 EYA3 CYSLTR1 CLDN7 GPR87 IL18R1 ZNF235
DLX5 PRRG4 STX4 ERN1 H1-2 COQ8B HIC1 FGF23 BNC1 GHR H2BC17 AQP8 NEUROG3 SPSB1 SYNPO2 GPC1 UNC13A CAMK1G MMP11 NXPH4 LRRK1 DHRS3 NCOA3 SLC9A3 FILIP1L
ZNF221 FCER1G RTN2 TBXA2R ADAP2 RMC1 CENPQ MGAM2 PCDHGC3 CALHM2 PRSS16 ZC3H12A SRF GJD3 KIR3DL1 THRB HYI POU6F2 BRSK2 ZNG1A ZSCAN26 HPCA SEMA7A RAB25 EFNA1
NVL DENND1B EFNB3 FBLN2 FGF18 AP4E1 ATP8B3 ARL4D TRHDE CABP5 H2BC5 STMN3 CRYGA WNT7B UCP1 SPIN2A ELF4 MEIS2 CRABP1 PRMT8 AANAT SIGLEC6 DRD1 KCNJ5 PCDHGA8
TBX4 RGS20 NHLH1 STARD5 MEAK7 CTNND1 GPR50 IL10RA CYCS PRPF38B NPBWR2 BFSP1 JPH2 TBX5 RNF122 RTL8A CDK3 WNT3 ANXA8L1 RNF115 PCDHGA9 NT5E TAS2R9 PLPP6 RIC3
MYH15 ARHGEF9 SRD5A2 WNT6 KRTAP2-3 MEF2D UBE2H PSMB10 PCDHGB5 ZBTB3 MBNL2 TBCC MUC1 SAMD4B MC5R MMRN2 LTB PTPRR HTRA1 AGAP2 GRIN2B KCNH1 SULF1 GBX2 ZNF701
OMP KCNQ2 PAX4 H2BC3 SERINC1 CSNK1G1 SCN4A EPN3 HABP2 TRPM6 OSER1 ZNF141 OGA SOX14 NR4A3 MRPL18 PNMA3 GPRASP1 GRB7 GUCY2F HCRTR1 FFAR3 NRBP1 SPATA6L MYLIP
SAMD14 PTMS ZNF345 UTS2 GJA4 ST6GALNAC5 CCNK SCN3B KDM6B CASP10 LRIT1 EN1 OLFML1 TTC21B F11R SCAI EDN2 NMRK1 RYR2 PDE6A CNPY3-GNMT ROBO3 NAXD GPR25 NAB2
HTR1A AMBN TAS2R4 GAL3ST4 MLLT1 ALX3 ELL OLFML3 VN1R1 ZNF440 APOL5 HTR3B FGF5 MS4A12 DNAJB4 GLRA1 FSHB ZNF224 VPS50 SPRYD7 JOSD1 ADAM23 COL4A1 MSX2 KIAA1614
SH2B3 CACNG2 PSMA1 OPRK1 SNX13 GPR63 GTF2IRD2B CARD14 KIR3DL3 BEST2 JPH3 KCNAB3 KLHDC3 DUSP21 ADM KCNA5 KCNB2 DSE GABRQ POU4F3 SCN2A CACNA2D1 GRAPL H2AC7 ACVRL1
ZNF74 CBX4 ADAMTS13 CELF3 CCRL2 KITLG DUSP8 ERC2 XCL1 NTN1 GABRR1 TRIM2 GATA2 H3C7 PTPN21 STX12 CORO1A GHSR SLITRK2 ADAMTS8 PAX7 FGF14 SHROOM2 HPCAL4 HSP90AB1
KMT2D RHBDF1 FRRS1L KCNA2 NHLH2 PSME3IP1 OR3A2 TMEM212 KLHL24 NCR1 CSF3 PARVA NPDC1 KRT86 ZNF331 FCRLB ST3GAL1 KDM3A GPLD1 SLC4A5 ARHGAP28 ZNF696 CRHR2 GCNT4 SSTR3
GRM5 JMJD6 BMPR2 GUCA2A ZNF549 SPINT4 PKD2L2 GPATCH2L FGF12 NOPCHAP1 TLR3 ADCYAP1R1 HOXA1 TANC2 NEUROG1 BBC3 BLCAP DPYSL3 EXT1 CENPO PCDH8 TRPM8 ZNRF2 IL26 FSCN2
ARID3B DPF1 PCDHGA11 STIP1 RND3 HOXB8 PLEKHO2 PYY CPLX3 SLC2A11 DENND2A B3GALT1 LRRTM2 KIR2DS4 LBX1 TRPM2 HSPD1 EMX1 TAS2R10 DCC HOXD11 PRKG1 PHLDA2 EPX IFRD1
PLEKHH3 NUDT9 ETV7 H2AC11 CCNL1 QTMAN DLX2 EPB41L4A KIR2DL5A ADORA2B CASS4 SRGAP2 SLC1A7 KHDRBS2 CACNA1H MUC3B TDRD3 IFNW1 KCNJ4 AKT2 MBTD1 JCAD FOXD3 MACO1 HPCAL1
TMEM158 BET1L BCL2L11 SLC2A4 MSI1 FCHO1 HSPA1L CD300A MYOF PLEKHF1 GNAI1 BPHL ST3GAL5 LOXL2 CNOT4 GUCA1ANB-GUCA1A GDAP1 IL22 NOVA2 CDIP1 GDAP2 MTFR1 GRIK4 BTG2 ZNF471
CCNF CAV1 TMEM259 TMEM223 BRINP1 CACNG3 RNF17 USP53 ST14 ETV2 GRM4 RND1 KIAA0408 MS4A2 CHRM2 ZNF442 OR2C1 GTF2B SLC24A4 ATG101 ZNF225 CCDC144A H2AC6 SCIN HDAC9
STEEP1 PROZ ZNF623 GALR2 GJA9 MCHR1 SPINT1 MPPED1 CACNG1 HIVEP2 HCN4 B4GALNT1 ZNF557 GPR75 PTPN14 ADRB3 RIMS1 POU3F4 GUCY2D LINC02854 DNAJB5 GABRD GALR1 MOB3B OR2B2
GRHL2 PRDM9 TEP1 RARG ST8SIA3 SPIDR MAP3K14 KRT83 WDR46 RSRC2 DRD3 SLC30A4 KIR2DL4 PEA15 OPN1MW3 TRIM49B ZNF132 SMNDC1 CD83 RBFOX1 EXO5 NDOR1 SEMA3E MMP26 FXYD3
FGFBP1 MTSS2 TAF13 GLT8D2 RARRES2 CDADC1 NUP58 KIAA1549L RAI2 LMX1B PURG GPR39 SORCS3 PPIL6 ETV6 IL37 KCNA10 H1-4 CSPG4 SLC38A2 PDE6H PPWD1 MBOAT7 B4GALT3 ECM2
TRPC6 CEACAM7 KRTAP9-9 PPP1R2C OXR1 XCR1 CHRNE MMP15 CYP4B1 GUCA2B EPHA7 OR11A1 NEUROG2 KCNH6 TBR1 SYN3 MAPK11 FGF20 AMPH ADRA1A BSN KLRB1 NEB SCGB2A1 CCNJL
TFAP2C PNRC1 RIT2 CRB1 CAVIN1 H1-1 CEMP1 POLR3C FRMD1 ADRB1 LUC7L TESPA1 S1PR5 TAS2R13 UEVLD RFX4 MED9 GOLGA6B DNAJC28 ESRP1 MAP1LC3B GPR161 KHDC1L HUNK SNAP29
PDGFRB PFKFB3 BRS3 ALOXE3 CCDC30 NEU2 EXOC6B EDA GPER1 SCRT1 GAGE1 FJX1 RAPGEF1 IRF6 ARHGEF26 RXFP3 POU5F1 OCM2 PRKRA PACSIN1 B3GALT4 STYK1 SP140 GTPBP2 PRKN
LY6G5C WNT2 NLRP2 PLPBP DKK4 DUSP11 NTF3 VGLL1 CYP39A1 EMP2 KCNA4 SLC20A2 POU1F1 FOXF2 SREK1IP1 KCNB1 CHD6 VTCN1 PHACTR1 AJAP1 EMP1 MSR1 TNFSF14 ZNF780B IMPG2
TBC1D30 EMC10 ZNF195 PPP4R4 EFNA2 CADM3 CNTN5 PITX3 PERP TAB1 MYBL1 ADAMTS12 SLC1A3 IL18RAP RPS6KA5 GRIK3 HAND2 ITSN1 CACNA1G SLC17A4 RASGRF1 CHAC1 PCDH11X CYTH4 ATP1B2
FOXB1 TENM1 TRIM3 USP21 EPB41L5 NKAIN1 BIRC2 SHC1 PDE6C CCKAR C5AR2 GAD1 H2BC14 CDK19 RFPL3 SOWAHC DNAJB9 H4C7 CDC25A SCARF1 HILPDA FN3K DBF4B ARMCX4 AVPR2
CDH8 WDR47 HTR6 AFF3 TEX13A IMPG1 TNFRSF10D LGI2 VENTX H2BC15 LOC127933115 CALML3 MEF2C THBD FGF22 IL11 ADAMTS6 MARK2 VEZT GPR18 GFER GSC2 CA7 FGF8 RASA3
STXBP5L SLC16A2 RNF146 MMP24 GRM2 CLEC5A MYO9A JHY CPM STBD1 AMPD1 ANXA1 EGLN3 ANGPT2 SIX6 SLC4A3 EPHA3 TMEM35A KLF13 IKZF4 DCX ZSCAN9 QPCTL H2AC4 RPS6KA6
VRTN SOCS3 BMP10 RSRP1 BAIAP2 NHERF2 ANP32D TCF15 KCNJ9 MFAP2 AKAP9 PTK7 GPALPP1 ATP6V1C1 GDAP1L1 ULBP1 MMP13 GPR12 MEPE PRDM14 L1CAM CDH9 DIPK2B PIP5K1A POM121L2
CACNA1C PI4K2A NR4A1 TP53I11 TRMT9B ERMAP SLC22A13 ATP6V1D NXPE4 FOXD1 NIPSNAP3B GABRB2 MED20 TDRD12 CYRIB IGFBP3 DCAF13 MAD2L1BP KIAA0319 VEGFA LIN28A PACC1 SSTR2 NGF NEUROD1
OR7C2 GABARAPL1 ZG16 NIPAL3 IPO13 LUZP4 CCR8 AMOT KDM5A SLFN12 IL9 PDCD1 SLC5A2 OR10H2 FASLG RNF5 TBX6 LONRF3 RPL10A KIAA0040 SEMA6B CD9 H4C15 GRK1 DCUN1D2

Decreased expression (464):
TIMM9, RPP38, CD320, UBE3C, SACM1L, MRPS2, PCCB, INTS3, ETFB, TARBP1, FASTKD5, SKIC2, STAMBP, SLC2A6, NNT, SCAND1, IARS2, PLEKHJ1, NUP85, RPS4Y1, GLOD4, COG7, ADO, B4GAT1, SUV39H1,
C2CD5, TOP2A, SLC25A13, TCTN1, PCK2, MELK, PROS1, ZDHHC6, CCNA2, PGM1, BDH1, TCERG1, HSD17B11, THAP11, ABCB6, DHRS7, STK25, STUB1, GALE, CRYZ, MRPS16, POLR2I, TLR4, SLC35F2, LBR,
CCDC86, SCCPDH, SLC5A6, ERBB2, STAT1, NISCH, BLVRA, POLE2, CASC3, COG2, ANXA7, G3BP1, CDC20, RPIA, AKAP8, GTPBP8, PUF60, DSG2, ABCF3, PNKP, FGFR4, KEAP1, GAA, PCNA, NT5DC2,
PIK3R4, PLOD3, TRAP1, PARP1, ELAC2, INTS13, DAG1, CDK6, PCBD1, ST6GALNAC2, HDAC4, MARCKSL1, RIOX1, TCEAL4, ADAM10, MRPL12, MYLK, VAT1, MAP3K4, PSME2, LPGAT1, SPTAN1, HDAC2, PPP2R3C, PMPCA,
CCNB2, MRPL46, PGAM4, UQCR10, CDKN1B, CARM1, AKR7A2, AGMAT, MUL1, NCK1, TM9SF3, CDC25B, ERH, ASCC3, USP22, GET1, TUFM, LDHD, TMEM147, NUP133, MLEC, MRPS7, GOLT1B, CDK1, IDE,
NUP62, TRMT61B, CSK, CNDP2, RUVBL2, RHOBTB1, RRP12, RTRAF, GLB1, CRTAP, KLHDC2, ZW10, CCT7, TSLIG3A, PEBP1, RAB4A, PSME1, LRIG1, GFUS, NEK4, TZMP1, POLDIP2, CLTC, KDM1A, SKIC8,
MRPL19, TATDN2, GRWD1, NDUFA3, MYC, RFC2, NELFB, CHPT1, AGL, URB2, EMC6, DNAAF2, SLIRP, LOC124907782, DCK, ENDOG, ZDHHC24, TMED10, RBBP4, CHMP4B, RRP1B, PRPF39, OXSM, XPO6, DHX29,
TXLNA, COX6B1, PTPN6, MAP4K4, CDK4, TRAPPC12, SOCS6, KIF14, KDM5D, SUPV3L1, PFAS, SAMM50, PRCP, FAT1, MCAT, CLPB, CDC73, PDCD6IP, LAGE3, HDAC1, DDB1, TIMM13, CEBPA, CLUH, CDKN3,
DECR1, RPL36, ANKRD17, IBTK, AFG3L2, CHUK, CD58, PARG, CAAP1, ABCE1, WASHC4, TMX1, CASP3, MAGED1, BUD23, ATP5ME, PYROXD1, PDF, KDM3B, TMEM50A, CNIH1, PCM1, PAXIP1, ASF1B, WDR12,
APRT, STXBP2, NUTF2, DDX3Y, GNAS, ACOT9, ALDH18A1, PM20D1, SRSF9, BTBD3, ACP6, HMGXB4, FAM216A, SEC23A, PLIN3, PSMG1, PKIG, GCN1, PDIA5, DCPS, ECHS1, ACOD1, EIF1AY, GEMIN4, PRPS2,
NRIP1, IFRD2, SMARCA4, MTG1, CGRRF1, KANSL1, SMIM10L1, RAP1GAP, SCAF8, SNX11, ZNF318, LYPLA1, MTX1, FIS1, MRPL23, LAS1L, STX1A, DAZAP1, GATB, HS2ST1, ATP13A1, ATP5MC1, TTC27, NDC1, RBM14-RBM4,
DOLK, ERAL1, NSDHL, DAPL1, RDH11, ALG6, KIF2C, TLCD3A, NENF, NDUFS5, ARFIP2, MSL2, CPPED1, AGPAT5, NOC3L, PXMP2, NME4, SPINK2, ATG9A, GALNT2, SCAMP2, APPL1, ELAVL1, TMOD3, PAFAH1B3,
TMEM185B, TMEM33, SBNO1, LRRC20, KIF15, MED24, RPS6KC1, COPG1, TM7SF3, PDCD5, PCYOX1L, IQGAP2, SCML2, PHKB, GOLGA7, RAP2C, AMDHD2, ATMIN, GTF3C1, EIF4E, PTOV1, CENPE, TMEM248, NDUFA7, CMTM6,
SLC22A3, ACBD3, SNX6, PRKCD, CLPX, ATOX1, SNF8, UTP20, POLD4, ERLIN1, SEC16A, ACY1, TACC3, DDB2, RPL26L1, SPG11, PNPLA6, ALDOC, ATP5MF, PYGL, XPNPEP1, XPO1, CRLF1, GLB1L2, KCTD3,
TCN1, SARS2, HKDC1, CKAP5, UQCRFS1, ANAPC15, ALDH1A1, TFDP1, GALK1, SIGMAR1, QPRT, PEPD, EDC4, MRPS17, MMS19, NACC2, MINDY1, MRPL16, SLC35B1, TFB2M, NIPSNAP1, U2SURP, IPO4, UQCRQ, SPATA20,
GCA, FXN, POLR2F, LRRC40, SUCLG2, EIF4G1, CAND2, LANCL1, MVP, LSM6, GYS1, HEATR1, NDUFA1, REEP4, MINPP1, USP6NL, DHX30, YTHDF2, SRRD, ITGB5, TRIAP1, LGALS3BP, TMED1, POLR2L, STOML2,
DUSP6, LZTFL1, UNC119B, SLC30A9, EML4, RFK, TGFBR2, SYNGR2, PIEZO1, AIMP2, TASOR, KLHL9, FUT8, MDN1, ZNF593, MGST2, MAD2L1, FDXR, TSPAN14, LSM2, APOH, AGA, ZNF672, MACF1, SNRPF,
ACTMAP, RBM6, VPS4A, RPN1, PHYH, ATP5F1E, NFS1, MTHFD1, RTCB, PPM1H, COMMD8, UBA2, FASTKD3, NCK2, R3HCC1, TSNAX, RUVBL1, TIMM23, BLTP2, ANAPC2, AGBL5, WDR11, SPG7, PPP1R8, WSB2,
ELP5, ZNF274, PRSS2, ATP6V0E2, BLOC1S1, DENR, NCBP3, PIP5K1B, SIX1, ARL6IP4, CAPN7, MSH6, PLS1, FOCAD

Gene list: CRCGN009_HEPG2_24H:G15
withaferin-a 5.0 um perturbation at 24 h in HEPG2 (Carcinogenome)
